Set: BRD-K78062244_STOCK1N-27488_HEPG2_6.0_h_10.0_um
Species: Homo sapiens
Database: Harmonizome dataset LINCS L1000 CMAP Signatures of Differentially Expressed Genes for Small Molecules
Set type: small molecule perturbation
Association: gene-small molecule associations by differential expression of gene following small molecule perturbation
Measurement: gene expression by L1000 assay

Increased expression (65):
- 1060P11.3
- ABHD4 (abhydrolase domain containing 4, N-acyl phospholipase B)
- ADIRF (adipogenesis regulatory factor)
- AEBP1 (AE binding protein 1)
- AKR1B10 (aldo-keto reductase family 1 member B10)
- AKR1C1 (aldo-keto reductase family 1 member C1)
- APOD (apolipoprotein D)
- AQP1 (aquaporin 1 (Colton blood group))
- ATF3 (activating transcription factor 3)
- C1QB (complement C1q B chain)
- CA4 (carbonic anhydrase 4)
- CADM1 (cell adhesion molecule 1)
- CAV1 (caveolin 1)
- CD24 (CD24 molecule)
- CDH1 (cadherin 1)
- CFD (complement factor D)
- CLU (clusterin)
- CPE (carboxypeptidase E)
- CXCL9 (C-X-C motif chemokine ligand 9)
- DHRS2 (dehydrogenase/reductase 2)
- EFHD1 (EF-hand domain family member D1)
- ENPP1 (ectonucleotide pyrophosphatase/phosphodiesterase 1)
- EXPH5 (exophilin 5)
- FXYD6 (FXYD domain containing ion transport regulator 6)
- GABRP (gamma-aminobutyric acid type A receptor subunit pi)
- GBP2 (guanylate binding protein 2)
- GLUL (glutamate-ammonia ligase)
- GPM6B (glycoprotein M6B)
- H1-2 (H1.2 linker histone, cluster member)
- HERPUD1 (homocysteine inducible ER protein with ubiquitin like domain 1)
- HK1 (hexokinase 1)
- HLA-DQA1 (major histocompatibility complex, class II, DQ alpha 1)
- HMOX1 (heme oxygenase 1)
- HSPA6 (heat shock protein family A (Hsp70) member 6)
- HTRA1 (HtrA serine peptidase 1)
- IGFBP5 (insulin like growth factor binding protein 5)
- INSR (insulin receptor)
- JUN (Jun proto-oncogene, AP-1 transcription factor subunit)
- KLHL21 (kelch like family member 21)
- KRT14 (keratin 14)
- KRT15 (keratin 15)
- KRT5 (keratin 5)
- KRT6A (keratin 6A)
- KRT6B (keratin 6B)
- LMO3 (LIM domain only 3)
- MFAP2 (microfibril associated protein 2)
- MT1X (metallothionein 1X)
- NTRK2 (neurotrophic receptor tyrosine kinase 2)
- NUPR1 (nuclear protein 1, transcriptional regulator)
- OLFM1 (olfactomedin 1)
- PLAU (plasminogen activator, urokinase)
- PLPP3 (phospholipid phosphatase 3)
- PRKX (protein kinase cAMP-dependent X-linked catalytic subunit)
- PTN (pleiotrophin)
- RGCC (regulator of cell cycle)
- S100A14 (S100 calcium binding protein A14)
- SCGB2A1 (secretoglobin family 2A member 1)
- SFN (stratifin)
- SPARCL1 (SPARC like 1)
- STC1 (stanniocalcin 1)
- STC2 (stanniocalcin 2)
- TCF4 (transcription factor 4)
- TIMP3 (TIMP metallopeptidase inhibitor 3)
- TNIP1 (TNFAIP3 interacting protein 1)
- TSKU (tsukushi, small leucine rich proteoglycan)

Decreased expression (47):
- CXCL8 (C-X-C motif chemokine ligand 8)
- CXCL1 (C-X-C motif chemokine ligand 1)
- TMC5 (transmembrane channel like 5)
- TNFSF10 (TNF superfamily member 10)
- CASP7 (caspase 7)
- SPINK1 (serine peptidase inhibitor Kazal type 1)
- PRR7 (proline rich 7, synaptic)
- RPS6KA1 (ribosomal protein S6 kinase A1)
- CDH2 (cadherin 2)
- TOX3 (TOX high mobility group box family member 3)
- ADH5 (alcohol dehydrogenase 5 (class III), chi polypeptide)
- ACTN1 (actinin alpha 1)
- TLE4 (TLE family member 4, transcriptional corepressor)
- FXYD2 (FXYD domain containing ion transport regulator 2)
- IFITM2 (interferon induced transmembrane protein 2)
- NNMT (nicotinamide N-methyltransferase)
- PRAME (PRAME nuclear receptor transcriptional regulator)
- PSPH (phosphoserine phosphatase)
- ECI2 (enoyl-CoA delta isomerase 2)
- DUSP6 (dual specificity phosphatase 6)
- CTSH (cathepsin H)
- F12 (coagulation factor XII)
- MMD (monocyte to macrophage differentiation associated)
- LAMC1 (laminin subunit gamma 1)
- SRSF6 (serine and arginine rich splicing factor 6)
- CNDP2 (carnosine dipeptidase 2)
- TCIM (transcriptional and immune response regulator)
- LGR5 (leucine rich repeat containing G protein-coupled receptor 5)
- NIPSNAP1 (nipsnap homolog 1)
- PPIF (peptidylprolyl isomerase F)
- BMI1 (BMI1 proto-oncogene, polycomb ring finger)
- ACSL5 (acyl-CoA synthetase long chain family member 5)
- POLE2 (DNA polymerase epsilon 2, accessory subunit)
- AGT (angiotensinogen)
- ITGA6 (integrin subunit alpha 6)
- CCND1 (cyclin D1)
- INPP1 (inositol polyphosphate-1-phosphatase)
- ICAM1 (intercellular adhesion molecule 1)
- ELP1 (elongator acetyltransferase complex subunit 1)
- PON2 (paraoxonase 2)
- IFITM3 (interferon induced transmembrane protein 3)
- CDC25A (cell division cycle 25A)
- FGB (fibrinogen beta chain)
- BST2 (bone marrow stromal cell antigen 2)
- IER3 (immediate early response 3)
- FGA (fibrinogen alpha chain)
- PLAC8 (placenta associated 8)
